LJP006 MCF10A 24H-canertinib-3.33
Homo sapiens, Enrichr library LINCS L1000 Chem Pert

Set type: genes differentially expressed after treatment with a drug or compound
Resource: https://clue.io/

Up-regulated or higher (146):
ABHD4, ABLIM1, ACKR3, ADD3, AHNAK, AKR1C1, AKR1C2, AKR1C3, ALDH2, ALDOC, APOD, ARL6IP5, ATP2B1, BBX, BLVRB, BNIP3L, BTG1, C1R, C1RL, C1S, C3, CAMLG, CAPN1, CARMIL1, CBLB,
CELF2, CFB, CFD, CLDN10, CLIC5, CLU, CTSD, CYB5R1, DCN, DDR1, DEFB1, DNAJB2, DNASE2, EHD3, F13A1, FAXDC2, FBLN1, FEZ1, FHL1, GAA, GABARAPL1, GLRX, GLUL, GPNMB, GRN,
GSN, GULP1, H2AC25, H2AC6, H2BC12, H2BC5, HCAR3, HIGD2A, HLA-E, HSPB8, ID2, IFI27, IFITM1, IGBP1, ISG15, JAM2, KLF4, KLHL24, KYNU, LCN2, LMBRD1, LMO2, MAN2A1, MECOM, MEF2C,
MEIS1, MME, MUC1, NDRG1, NEBL, NOL3, NRCAM, NUPR1, OPLAH, OPTN, ORAI3, P4HTM, PAM, PBXIP1, PDCD4, PDGFD, PFKM, PGGHG, PIK3C2B, PLAAT4, PLCB1, PLPPR4, PNRC1, PPL, PROM1,
PROS1, PTGES, PYCARD, RAB40B, RARRES1, RASGRP1, RIPOR2, RPL31, S100A4, S100A9, SAT1, SCD, SCPEP1, SERPINF1, SLC16A7, SLC1A1, SLC35E2B, SLC67A1, SLPI, SMPDL3A, SOD2, SPINT1, STAT3, STK38L, SULT1A1,
SYNE2, TCF4, TENT5A, TFPI, TM7SF2, TMOD1, TNFAIP2, TNXB, TP53TG1, TRIM22, TRIM29, TSC22D3, TSPAN31, TXNIP, VAV3, VNN1, VPS13B, VWA5A, WFDC2, WIPI1, YPEL5

Down-regulated or lower (193):
ACTN1, AMIGO2, ANO1, ANP32E, ANXA3, APOBEC3B, AREG, ASF1B, ASPM, ATAD2, AURKA, AURKB, BIRC5, BRCA1, BUB1, CALR, CCN1, CCNA2, CCNB1, CCNB2, CCND1, CCNE2, CCNF, CD24, CDC20,
CDC25A, CDC45, CDC6, CDCA3, CDCA8, CDK1, CDKN3, CEACAM1, CENPA, CENPF, CENPN, CENPU, CEP55, CHAF1A, CHEK2, CKS1B, CKS2, COL4A2, COTL1, CSE1L, CXCL1, DBF4, DCK, DDAH1, DDX39A,
DEPDC1, DHFR, DKK1, DLGAP5, DNAJC9, DONSON, DTL, DUSP4, DUSP6, ECT2, EFHD2, EGR2, EIF4EBP1, ESPL1, EXO1, EZH2, FANCG, FANCI, FBXO5, FEN1, FN1, FOSL1, FOXM1, GAL, GINS1,
GINS2, GTSE1, H2AZ1, HBEGF, HJURP, HMGA2, HMGB2, HMMR, IER3, ITGB5, KIF11, KIF14, KIF15, KIF18B, KIF20A, KIF23, KIF4A, KPNA2, LAMA3, LBR, LIG1, LMNB1, LMNB2, LSM5, LTF,
MAD2L1, MALL, MCM10, MCM2, MCM3, MCM4, MCM5, MCM6, MCM7, MIS18A, MKI67, MMP9, MYBL1, MYBL2, NCAPD3, NCAPG, NCAPG2, NCAPH, NDC80, NEIL3, NEK2, NETO2, NPY, NRG1, NSD2,
NT5E, NUSAP1, PARP2, PBK, PCLAF, PCNA, PHLDA1, PHLDA2, PIMREG, PLAU, PLK1, PLK4, POLE2, PRC1, PRIM1, PSAT1, PTTG1, RAC2, RACGAP1, RAD51, RAD51AP1, RFC3, RFC4, RFC5, RFWD3,
RNASEH2A, RRM2, S100A2, SERPINE2, SHCBP1, SKA1, SLC20A1, SMC2, SMC4, SMTN, SNRPB, SPAG5, SPC25, SPDL1, SPP1, SPRY2, STEAP1, STMN1, SUV39H1, TACC3, THBS1, TIPIN, TK1, TMEM97, TMPO,
TOP2A, TPX2, TRIP13, TROAP, TTK, TUBB, TUBB4B, TYMS, UAP1, UBE2C, UBE2S, UPP1, USP1, VIM, VRK1, YKT6, ZWILCH, ZWINT
